Gene list: GSE146074_0_v_7_ly6e_mouse
Species: Mus musculus (genes given as human orthologs)
Database: Harmonizome dataset RummaGEO Gene Perturbation Signatures
Description: sp liver gender female conditional ly6e knock wt inoculation pbs time 5 p.. sections murine vs sp liver gender female conditional ly6e knock ko inoculation mhv time 5 p.. sections murine (RummaGEO, )
Study: GSE146074
Link: https://rummageo.com/term-search?q=GSE146074
Set type: gene perturbation
Association: gene-gene perturbation associations by differential expression of genes across RNA-seq samples from NCBI GEO
Measurement: gene expression by RNA-seq

Increased expression (1402):
A4GALT, ABCA13, ABCB1, ABCC1, ABR, ACE, ACMSD, ACOD1, ACOT9, ACSBG1, ACSL4, ACTA2, ACTB, ACTG1, ACTG2, ACTR3, ACVRL1, ADA, ADAM12, ADAM15, ADAM19, ADAM8, ADAMTS1, ADAMTS12, ADAMTS14,
ADAMTS15, ADAMTS2, ADAMTS3, ADAMTS4, ADAMTS9, ADAMTSL2, ADAP1, ADAR, ADCY1, ADGRG3, ADGRG5, ADM, ADORA2A, ADORA2B, ADPRH, ADRB2, AEBP1, AFAP1, AFAP1L2, AFP, AGPAT4, AGTRAP, AHNAK, AHNAK2, AIF1,
AK1, AKAP12, AKNA, AKR1B1, AKT3, ALDH18A1, ALDH1A2, ALDH3B1, ALDOA, ALOX5AP, ALPK1, ALPL, ANGPT2, ANKRD1, ANLN, ANTXR1, ANXA1, ANXA2, ANXA3, ANXA5, AP1S2, APAF1, APBB1IP, APCS, APELA,
APLN, APOBEC1, APOBEC3H, APOBR, APOC2, APOD, APOL6, APOLD1, ARC, AREG, ARG2, ARHGAP10, ARHGAP22, ARHGAP25, ARHGAP27, ARHGAP30, ARHGAP9, ARHGDIB, ARHGEF2, ARID3A, ARID5A, ARL8A, ARMCX4, ARPC1B, ARRB2,
ASB4, ASNS, ASPM, ASPRV1, ATF3, ATP10A, ATP11A, ATP1A3, ATP1B3, ATP8B2, ATP8B4, AURKB, AXL, B3GNT3, B4GALT1, B4GALT2, B4GALT6, BAIAP3, BAK1, BARD1, BARX2, BASP1, BATF, BATF2, BCAM,
BCAT1, BCL2L1, BCO1, BGN, BICC1, BIN1, BIN2, BIRC2, BMAL1, BMPER, BOC, BST1, BST2, BTC, BTG2, BTG3, BUB1, BUB1B, C11orf96, C19orf38, C1orf116, C1QA, C1QB, C1QC, C1QTNF6,
C21orf91, C2CD4C, C3AR1, C5AR1, C9orf72, CA13, CACNA1B, CACNA1C, CACNA2D1, CAD, CALHM6, CAMK2D, CAP1, CAPG, CARD19, CBLB, CCDC120, CCDC71L, CCDC80, CCDC88B, CCDC9B, CCL19, CCL2, CCL5, CCN1,
CCN2, CCN5, CCNA2, CCNB1, CCNB2, CCNE1, CCNJL, CCR1, CCR2, CCRL2, CD14, CD180, CD2, CD200R1, CD24, CD244, CD248, CD274, CD28, CD300LF, CD38, CD3D, CD3E, CD3G, CD40,
CD44, CD48, CD5, CD52, CD53, CD6, CD63, CD68, CD72, CD8A, CD8B, CD9, CD93, CDC20, CDC42EP5, CDC6, CDC7, CDCA2, CDCA3, CDCA4, CDCA5, CDCA8, CDH17, CDH3, CDH5,
CDK1, CDK14, CDKN1A, CDR2, CDR2L, CEBPB, CEBPD, CENPE, CENPF, CENPT, CEP170, CEP192, CEP55, CERK, CERS5, CFAP69, CFL1, CFP, CH25H, CHAF1A, CHI3L1, CHKA, CHL1, CHMP4B, CHPF,
CHST11, CHST15, CHSY1, CIDEA, CKAP2L, CKAP4, CLCF1, CLCN5, CLDN14, CLDN4, CLEC4D, CLEC4E, CLEC5A, CLIC1, CLIC4, CLIP2, CLMP, CLSPN, CLSTN2, CMKLR1, CMPK2, CMTM3, CMTM7, CNDP2, CNN2,
COL12A1, COL1A1, COL1A2, COL3A1, COL4A1, COL4A2, COL5A1, COL5A2, COL6A2, COL6A3, COQ8B, CORO1A, CORO1C, CORO2A, COTL1, COXFA4L3, CP, CPE, CPNE8, CPXM1, CREB3L1, CREB5, CRELD2, CRIP1, CRISPLD2,
CRLF1, CRLF2, CRYAB, CSF1, CSF2RB, CSF3, CSRNP1, CSRP1, CST7, CSTB, CTHRC1, CTLA4, CTPS1, CTSG, CTSS, CTSW, CTTNBP2NL, CXCL13, CXCL14, CXCL16, CXCL9, CYB561, CYBA, CYBB, CYFIP2,
CYP1B1, CYP26B1, CYRIA, CYRIB, CYTH3, CYTH4, CYTIP, DACT1, DAPP1, DAXX, DBN1, DCLK1, DCN, DCTD, DDIT3, DDIT4, DDR1, DDX28, DEF6, DEPDC1, DES, DHX58, DIAPH3, DIO2, DKK3,
DLGAP5, DLX6, DMKN, DNAH1, DNAH2, DNMT1, DOCK10, DOCK2, DOK1, DOK2, DOK3, DOT1L, DPEP1, DPEP2, DPY19L3, DRAM1, DUSP1, DUSP10, DUSP16, DUSP2, DUSP4, DUSP5, DUSP8, DYNLL1, DYRK3,
ECSCR, EDA2R, EDN1, EDNRA, EFEMP2, EFHD2, EGFL7, EGR1, EGR2, EHBP1L1, EHD2, EHD4, EHF, EIF4E3, EIF6, ELANE, ELF3, ELF4, ELFN1, ELMO1, ELOVL7, EMILIN1, EMILIN2, EML1, EMP1,
EMP3, ENC1, ENPP4, ENTPD1, ENTPD7, EPCAM, EPHA2, EPHA4, EPHA5, EPPK1, EPS8, EPSTI1, EREG, ESAM, ESPL1, ETS2, ETV4, EVA1C, EVI2A, EVI2B, EVL, EXOC3L4, EYA4, EZR, F13A1,
F2R, F2RL3, FABP4, FAM111A, FASLG, FBLIM1, FBLN2, FBN1, FBN2, FCER1G, FCGR1A, FCHO1, FCHSD1, FEN1, FERMT3, FES, FGD3, FGF2, FGF23, FGL1, FGL2, FGR, FHL2, FHL3, FIGNL1,
FILIP1L, FKBP10, FKBP1A, FLNA, FLNC, FLRT2, FMNL1, FMNL2, FNDC3B, FOLH1, FOS, FOSB, FOSL1, FOSL2, FOXM1, FOXS1, FPR1, FPR2, FRZB, FSCN1, FST, FSTL1, FSTL3, FXYD5, FYB1,
FYB2, GAB2, GABRE, GADD45B, GADD45G, GALNT6, GALNT7, GAR1, GATA6, GCNT1, GDE1, GDF15, GDPD2, GFI1, GFPT2, GGT1, GGTA1, GIT1, GJA1, GJA4, GJB3, GLA, GLI3, GLIPR1, GLIPR2,
GLIS3, GLRX, GLS, GML, GMNN, GNA13, GNG2, GNGT2, GOLM1, GOLT1B, GPAT3, GPC3, GPM6B, GPNMB, GPR153, GPR171, GPR176, GPR31, GPR35, GPR37, GPR39, GPR65, GPRC5B, GPSM3, GPX3,
GPX8, GRAMD1B, GRAP2, GRB10, GREM1, GRHL1, GRIP2, GRK5, GRN, GTF2F1, GTSE1, GZMA, GZMB, GZMH, GZMK, H1-1, H1-5, H2AC25, H2AC4, H2AX, H3-3B, H3C1, H3C13, HAND2, HAS1,
HAS2, HAVCR2, HBEGF, HCAR2, HCK, HCLS1, HDC, HEG1, HERC6, HIC1, HIF1A, HIF3A, HILPDA, HIP1, HK1, HK2, HK3, HKDC1, HMGA1, HMGA2, HMGB2, HMOX1, HOMER3, HP, HPCA,
HPSE, HPX, HR, HRH2, HS6ST2, HSP90AA1, HSPB1, HSPB7, HTR2A, HTRA1, ICAM1, ICOS, ID1, ID3, IER2, IER3, IER5, IFI27L2, IFI30, IFI35, IFIT2, IFNB1, IFNG, IFNGR1, IFRD1,
IFT57, IGDCC4, IGF2BP1, IGF2BP2, IGFBP1, IGFBP7, IGSF6, IGSF8, IGSF9, IKZF1, IKZF3, IL10, IL11, IL12RB1, IL12RB2, IL17RA, IL18BP, IL18R1, IL18RAP, IL1R1, IL1R2, IL1RN, IL21R, IL27, IL2RA,
IL2RB, IL2RG, IL33, IL36R, IL4R, IL6, IL7R, IMPACT, IMPDH1, INAVA, INCENP, INHBB, INPP5D, INPP5J, INSC, INSIG2, IQCK, IQGAP1, IRAK3, IRF1, IRF7, IRF8, ISG15, ISG20, ISYNA1,
ITGA2, ITGA2B, ITGA3, ITGA5, ITGA6, ITGAM, ITGAV, ITGAX, ITGB2, ITGB3, ITGB7, ITIH3, ITK, ITPKC, ITPR3, ITPRIP, ITPRIPL2, JAML, JDP2, JPT1, JUN, JUNB, JUND, KCNE4, KCNH4,
KCNJ8, KCNK13, KCNN4, KCTD10, KCTD17, KCTD3, KDELR3, KIF11, KIF18B, KIF20A, KIF20B, KIF21B, KIF22, KIF2C, KIF4A, KIRREL1, KLF4, KLF6, KLHL29, KLHL6, KLRG1, KNL1, KNTC1, KRT18, KRT19,
KRT8, LAG3, LAMA5, LAMB1, LAMC1, LAMC2, LAPTM5, LARS2, LAT, LAT2, LAYN, LCK, LCN2, LCP1, LCP2, LGALS1, LGALS3, LGALS3BP, LGI2, LGMN, LHFPL1, LIF, LIMK1, LIMS1, LITAF,
LMCD1, LMNA, LMNB1, LMO4, LNX2, LOX, LOXL1, LOXL3, LOXL4, LPAR1, LPL, LPXN, LRATD1, LRG1, LRP12, LRP8, LRRC25, LRRC32, LRRC59, LRRC8D, LSP1, LTBP1, LTBP3, LTF, LUM,
LY6D, LY6E, LY9, LYVE1, MAFF, MAFK, MAGED2, MAN1C1, MAP1A, MAP1S, MAP3K14, MAP3K6, MAP3K8, MAP4K4, MAP7D1, MAP7D2, MAPK13, MAPK7, MARCHF1, MARCKSL1, MARCO, MAST2, MAST4, MATN2, MCAM,
MCEMP1, MCM2, MCM3, MCM4, MCM5, MCM6, MCUB, MDFI, MDM2, MEDAG, MEFV, MELK, MELTF, MEST, METRNL, MFGE8, MGAT5, MGP, MICAL1, MICALL2, MILR1, MKI67, MLKL, MLLT11, MMP10,
MMP12, MMP13, MMP14, MMP2, MMP23B, MMP27, MMP7, MMP8, MMP9, MOB3A, MORC4, MPG, MPHOSPH6, MPO, MPZL1, MRAP, MRC2, MS4A14, MS4A4A, MS4A7, MS4A8, MSANTD3, MSN, MSR1, MST1R,
MT3, MT4, MTHFD1L, MTHFD2, MTHFR, MTMR11, MTNR1B, MVP, MX1, MXD1, MXRA8, MYADM, MYBBP1A, MYBL1, MYBL2, MYC, MYH9, MYO15B, MYO16, MYO1F, MYO1G, MYO5A, MYO7B, MYOF, MYOM3,
NAA20, NABP1, NAPSA, NAV3, NCAM1, NCAPG, NCAPG2, NCAPH, NCF1, NCF2, NCF4, NCKAP1L, NCOA7, NCS1, NECAP2, NEDD9, NES, NEU3, NFIL3, NFKB2, NFKBIA, NFKBIE, NFKBIZ, NGF, NIBAN2,
NID1, NID2, NKG7, NKX3-1, NLGN2, NLRC5, NLRP3, NNMT, NOP56, NOP58, NOS2, NOS3, NOTCH4, NPAS2, NPC2, NPY, NR4A1, NRG1, NRG4, NTS, NUCB2, NUMBL, NUP93, NUPR1, NXN,
OAS3, OCSTAMP, ODC1, OLFML2B, OLFML3, OLR1, ORAI2, ORM1, OSBPL3, OSM, OSMR, OTUD1, P2RY14, P2RY6, P3H1, P3H4, P4HA1, PADI2, PALM2AKAP2, PANX1, PAPPA, PARP10, PARP11, PARP8, PARPBP,
PARVG, PCDH7, PCDH9, PCDHGC5, PCLAF, PDCD1, PDE10A, PDE1A, PDGFB, PDGFRA, PDGFRB, PDK3, PDK4, PDLIM1, PDLIM2, PDLIM7, PDPN, PDZRN3, PECAM1, PEDS1, PF4, PFKFB3, PFKFB4, PFKP, PGLYRP1,
PGS1, PHC2, PHGDH, PHLDA3, PI15, PIEZO1, PIK3CD, PIK3R5, PILRA, PIM1, PITPNM1, PKM, PLA2G4A, PLA2G7, PLAC8, PLAGL1, PLAT, PLAU, PLAUR, PLCD4, PLEK, PLEKHA2, PLEKHH1, PLEKHM3, PLEKHN1,
PLEKHO1, PLEKHO2, PLIN2, PLK1, PLOD2, PLOD3, PLP2, PLPP1, PMAIP1, PMEPA1, PNP, POLQ, POLR3D, POU3F1, POU6F1, PPARD, PPIC, PPM1H, PPM1J, PPP1R14A, PPP1R14B, PPP1R15A, PPP1R18, PPP1R9B, PRAG1,
PRC1, PRDM1, PRF1, PRICKLE2, PRKAR2B, PRKCD, PRKX, PRMT2, PRMT2IP, PROCR, PROK2, PRRG4, PRRX1, PRSS16, PRTN3, PSAT1, PSD4, PSMB8, PSPH, PSRC1, PSTPIP1, PTAFR, PTGES, PTGFRN, PTGIR,
PTGIS, PTGS2, PTK7, PTPN13, PTPN2, PTPN22, PTPN7, PTPRC, PTPRCAP, PTPRE, PTPRN, PTRH1, PTX3, RAB15, RAB20, RAB31, RAB7B, RAB8B, RAC2, RACGAP1, RALGDS, RAMP3, RAP1GAP2, RAPGEF5, RASA4,
RASAL3, RASD1, RASIP1, RASL10B, RASL11A, RASSF1, RASSF2, RBBP8, RBM3, RCAN1, RCN1, RCN3, RELB, REM1, RFTN1, RGS1, RGS14, RGS19, RGS2, RHBDF2, RHOB, RHOC, RHOH, RHOJ, RHOV,
RIN1, RINL, RIPK3, RNF213, RRM2, RRP12, RRS1, RSAD2, RTN4RL2, RTP4, RUNX1, RUNX2, RUNX3, S100A11, S100A4, S100A6, S100A8, S100A9, S1PR3, SACK1A, SACK1D, SAMD5, SAMHD1, SAP30, SASH3,
SATB1, SBNO2, SCARA5, SCIMP, SCN5A, SCN8A, SCUBE1, SDCBP, SDCBP2, SDSL, SELE, SELENOM, SELENON, SELL, SELP, SELPLG, SEMA3A, SEMA3F, SEMA3G, SEMA4C, SEMA4D, SEMA6B, SEMA7A, SEPTIN1, SEPTIN11,
SERPINA12, SERPINB2, SERPINE1, SERPINE2, SERPINH1, SERTAD1, SFTPD, SFXN3, SGCB, SGK1, SGMS1, SGO2, SH2D2A, SH3BGRL3, SH3BP1, SH3KBP1, SH3PXD2B, SHISA5, SIGLEC1, SIK1, SIRPA, SKAP1, SKIL, SLA, SLAMF7,
SLAMF8, SLAMF9, SLC10A6, SLC11A1, SLC12A4, SLC13A5, SLC15A3, SLC16A3, SLC16A6, SLC1A5, SLC20A1, SLC25A4, SLC2A1, SLC2A3, SLC2A6, SLC31A2, SLC35E4, SLC36A2, SLC37A2, SLC38A12, SLC39A6, SLC41A2, SLC43A3, SLC44A2, SLC45A3,
SLC51B, SLC66A3, SLC6A8, SLC7A1, SLC7A6, SLC7A8, SLC8A1, SLCO3A1, SLIT3, SLPI, SMC2, SMIM3, SMOX, SMPD3, SMPDL3B, SNAI1, SNRPD1, SNTB2, SNX1, SNX20, SOAT1, SOCS1, SOCS3, SOX4, SOX9,
SP100, SPAG5, SPARC, SPATA6, SPATS2L, SPDL1, SPECC1, SPEG, SPHK1, SPI1, SPINK1, SPINT1, SPIRE1, SPON1, SPP1, SPRED3, SPRY2, SPSB1, SPTLC2, SRC, SRF, SRGN, SRPX2, SRXN1, SSBP4,
SSC5D, ST6GALNAC4, STAT1, STAT4, STEAP1, STEAP4, STIL, STING1, STK17B, STK26, STK39, STX11, STXBP1, SULF1, SULT2B1, SUSD2, SVEP1, SYK, SYNJ2, SYNPO, SYT12, SYTL3, TACC3, TAGLN, TAGLN2,
TAP1, TAP2, TARM1, TBC1D1, TBC1D10C, TBC1D9, TBX21, TCEAL5, TCIRG1, TEAD1, TEAD4, TES, TFF3, TGFB1, TGFB1I1, TGFB3, TGFBR2, TGIF1, TGM2, THBD, THBS1, THEMIS2, THSD7A, THY1, TIFA,
TIGIT, TIMP1, TIMP3, TINAGL1, TIPARP, TLNRD1, TLR1, TLR2, TLR3, TLR4, TLR7, TLR8, TLR9, TM6SF1, TMC7, TMCC3, TMEM119, TMEM132A, TMEM154, TMEM171, TMEM229B, TMEM252, TMEM268, TMEM43, TMEM45A,
TMEM71, TMSB10, TMSB4X, TNC, TNF, TNFAIP2, TNFAIP3, TNFAIP6, TNFAIP8, TNFRSF11A, TNFRSF11B, TNFRSF12A, TNFRSF21, TNFRSF4, TNFRSF8, TNFRSF9, TNFSF9, TNIP1, TNIP2, TNRC18, TOP2A, TOR3A, TOX2, TP53INP1, TP63,
TPCN2, TPD52, TPM1, TPM2, TPM3, TPM4, TPX2, TRAF1, TRAF3, TREH, TREM1, TREML2, TREX1, TRIM35, TRIM47, TRIM59, TRMT61A, TRPV2, TSKU, TSPAN3, TUBA1A, TUBA1B, TUBA1C, TUBA8, TUBB,
TUBB2A, TUBB3, TUBB4B, TUBB6, TUFT1, TVP23A, TWF2, TWIST2, TYROBP, UAP1L1, UBA7, UBASH3B, UBD, UBE2C, UBE2S, UCP2, UHRF1, UNC5B, UPP1, USP18, USP43, VAMP5, VARS1, VASP, VAV1,
VCAM1, VCAN, VCL, VDR, VGLL3, VILL, VIM, VMP1, VOPP1, WARS1, WAS, WDR1, WFDC3, WIPF1, WNT11, XAF1, XYLT1, YBX3, YWHAH, ZBTB16, ZBTB21, ZC2HC1A, ZC3H12A, ZFAND2A, ZNFX1,
ZSWIM4, ZYX

Decreased expression (1366):
ADHFE1, IVD, GUCD1, PEX26, NIPSNAP1, ZFAND1, MCCC2, SRD5A1, CYB5B, TK1, MCCC1, GBE1, ZDHHC9, LIPA, MFN2, TIPE3, TMEM86B, EVA1A, ACSL1, CLPB, DAAM1, HACL1, ADCY9, MLXIPL, GM2A,
PTEN, CDKN1C, TBCCD1, DBT, APOA5, ERLIN1, PEX5, RDH11, HSBP1L1, N4BP2, GSTT1, TST, BCKDHA, ALDH5A1, HSD17B6, TMEM183A, CLDN12, MTARC2, NDUFB9, AFM, RANBP10, GPAM, PMPCB, FRAS1, MPST,
AIFM3, TMEM265, SC5D, PDE3B, PCSK6, UQCRH, SLC33A2, GSTK1, MTHFD1, CYB5A, CA5A, COQ8A, CIART, OSBPL1A, SOAT2, SLC22A7, HAO2, SEMA4G, FADS6, POU2AF2, PLTP, LZTS3, CYB5D1, EPB41L4B, MYCL,
ELOVL2, CCS, CIB2, SLC16A11, COASY, SYT3, ROPN1L, SKP1, COLEC11, FXYD1, CYB5R5, HLF, FOXO3, CXXC5, CHP2, ATP5F1C, ATP5F1A, GCHFR, PCYT2, CYP26A1, SHMT2, SLC2A8, CIMAP1B, LRP1, PECR,
SFXN1, PROZ, TPBGL, MRPL14, MTFR1, CRYL1, NRN1, UPB1, PGRMC1, FAH, RNF43, ADH5, SNED1, PDK1, WFDC1, RXRA, P2RY1, DYNLL2, SLC31A1, TEDC2, SFXN2, SORBS3, SLC16A7, SIRT5, PDCD4,
GANC, THRSP, USP2, TTPA, TFR2, UQCRQ, GSTZ1, CAB39L, SCAP, IDS, NXPE2, FOXA2, IREB2, MMD, MMP15, ABCC2, ALDH1L1, ACAD10, SH2D4A, TMEM254, C11orf71, SCRN3, TIAM2, GLO1, CMTM4,
THNSL2, DHCR24, TTLL10, H2AZ2, CEBPA, TLCD2, GPR146, CCDC152, PON1, RARRES2, ETFA, TMEM245, PPP1R1B, INCA1, TPRKB, MYO6, BTNL9, ACADVL, GSTO1, COMT, PRDX5, CUL4A, HOOK3, IPO8, RAB5B,
UQCR11, NR5A2, DHRS7, IAH1, FGGY, MID1IP1, GAS2, SYT1, SAR1B, CCDC141, CRYZ, JADE1, XKR9, DIXDC1, BHMT2, GRAMD1C, C10orf62, CALCOCO1, ECHDC2, MMUT, IGFALS, CA14, SLC10A1, SERPINC1, PCK1,
C2orf72, FOXP2, DNAJC22, YIF1A, LGR4, AHCY, FARP2, TESK2, PCBD1, DMAC2, REEP6, HGD, AGT, STXBP6, AP3M1, VWA8, SLC6A16, UQCRC1, PKP4, FAAH, PYGL, SNRK, PTPRF, IDI1, SHPK,
GPRC5C, MARCHF8, EIF4EBP2, MARF1, TMEM143, FDFT1, SUCLG2, SMIM19, HIBADH, SLC16A2, CHDH, HMGCS2, TLE5, ANGPTL3, FGF1, NDUFA10, SLC17A2, ONECUT2, CRYM, PAQR9, DAPK1, CLMN, SEPSECS, HEBP1, AQP11,
NPC1, ZFAND4, ESRP2, ALDH1B1, LAP3, FER1L5, ARHGEF26, PTER, FMC1, SERPINF2, ABCG5, FYCO1, CRY2, SLC2A9, RGR, NLRP6, KYNU, SLC35E2B, CAMK2N1, DEPP1, CAMK1D, TKFC, SDR9C7, BAAT, RAPGEF4,
AZIN1, TMEM135, SSBP3, RMDN1, HERPUD1, ITGA8, CBS, ARHGAP42, TDRKH, ECHDC3, SLC25A10, TMEM205, SLTM, PCYOX1, DDO, ARRDC3, ABCB8, GCLM, KLB, MCEE, SUOX, MAPDA, MBL2, GNMT, NFIX,
PRKAG2, PLEKHA6, SELENOP, PNPLA8, NDUFB11, PLCXD2, METTL26, FDX1, ACLY, CLDN3, PRLR, GHRL, HSF2, ATXN2, EXPH5, ACAD11, MIP, ACO1, PPM1L, TTC7A, CMTM8, AADAT, ESR1, PROK1, TMEM14A,
RASSF6, ERBB3, MOB3B, CA1, AQP4, ABCD2, GABBR2, SCP2, TTC23, C17orf78, CHCHD10, NDUFA9, SEC16B, CNPY2, MGAM, SLC66A2, DHRS1, TECR, H6PD, SPATA22, ATRN, PCSK4, ADGRF1, INMT, DNPH1,
C9orf152, DHDH, HINT2, NHSL3, TMEM53, DPYS, TMT1B, PNPO, SMLR1, PITPNM2, AQP8, IGFBP3, SHROOM1, CHN2, SYDE2, LYPLA1, OTC, LRP6, ODAD3, MCM10, CYP7A1, WDR6, PAQR7, ZSCAN26, WDR45,
PER3, SOD1, KLHDC7A, TFDP2, ATP23, SBK1, TZMP1, HSD17B11, SLC17A1, SDC2, ATP5PF, ABCC6, ALS2, ACADM, SESN3, FABP1, AOX1, GYS2, CPS1, TLCD1, CPN1, PDK2, SUCLG1, GATB, BCO2,
AK4, SLC27A2, MTUS1, ALDOB, SRR, AK2, PPM1A, PRODH, USF2, ADIPOR2, CDC50B, POLDIP2, RNF167, PEX11G, ABAT, CTDSP1, PTK6, PHYHD1, GALM, EPHX1, LTBP4, GPAT4, ORMDL1, ATP5MC1, PIPOX,
DQX1, MAPK15, TIPE1, BPHL, TCEA3, DCLK3, ADGRL2, SLC7A2, SLC25A48, SEPHS2, NR3C1, UBE4A, IGIP, MYORG, DIO1, ZNF704, FMO3, NIPAL1, PRXL2A, PPP1R3G, PLEKHG6, SDHD, PKLR, GLUL, ZBTB20,
TBX3, SPTBN2, PRPF8, HAGH, UQCRC2, SLC38A4, FN3K, PLSCR2, PRKAA2, GPLD1, KYAT1, AKR7A2, DHRS3, HABP2, NME3, GATD3, NQO2, PAXX, GLUD1, EXTL1, CECR2, ETFDH, ABCA9, CLEC4G, FGFR3,
ELOVL6, PDE9A, KMO, MTHFS, MIA2, TWNK, LRTM1, RAB17, SLC17A5, PCCA, QDPR, ACAA1, EPB41L5, ZFYVE21, MSRA, CSAD, VARS2, KCNN2, RETSAT, BAHCC1, PAOX, KXD1, DBI, SLC2A2, HYKK,
ALDH8A1, MRNIP, HECTD4, PKDREJ, SLC1A2, SUN3, ALDH4A1, WIPF3, EBPL, COL18A1, DHFR, KCNN1, RSPH4A, ONECUT1, FBXL20, LRIG3, SLC17A8, CISD1, GLT1D1, FASTKD1, CDC14B, CLEC14A, BCAS3, RETREG2, TERT,
MAMDC2, NR1D2, HMGCL, FHIP2A, UGT3A1, CIDEB, KLHL24, SOS1, THTPA, DEPDC7, TMEM106B, ADRA1B, INHBE, NICN1, GPHN, CSRP3, CYP7B1, AGMAT, ACSM5, AGMO, BDH1, PLG, UPP2, EEF2K, ACSS3,
FAHD1, PYROXD2, IGF1, MASP2, PEX7, FOXA1, DMGDH, ZNF276, DECR2, SLC25A1, GJB1, NR3C2, CREBRF, NCALD, LRRN3, GPX1, SLC16A12, NGEF, CPN2, MMAA, ALAS2, IGFBP4, STRADB, METTL27, TPPP,
NREP, NAV2, SERPINA6, ASPDH, C19orf12, VEGFB, ERBB4, CD1D, LRIT1, PPP4R4, RBL2, IDO2, LRRC28, NUDT12, GLYCTK, SOX5, ZNF354B, AGXT, NAA60, COQ10A, MRPL12, ACADSB, LRRC3, CREG1, RDM1,
SULT1B1, ASPG, SLCO1B3, YPEL3, SPATA2L, IDH1, RAB36, FBXO9, SETD1B, ELMO3, VIPR1, PRR16, ATP5F1B, DBP, RDH16, SH3YL1, RNF186, PTPRD, PANK3, NDUFS2, HEMK1, BRAP, AZGP1, GALT, C6orf132,
SLC16A5, HDHD3, HOOK2, RGL3, SERPINF1, PNPLA1, SLC25A13, GCGR, ISOC1, ME1, PDHB, DCAF6, CPSF4L, RGS16, GID4, IGFBP2, ZHX3, ENTPD5, L2HGDH, SLC25A47, ATOSA, DECR1, INHBC, DCXR, PTPRB,
USF3, CTH, GCAT, HINT3, MMAB, ACSM1, RNF123, PCLO, SERPIND1, ARHGEF9, PRSS36, AIFM1, MGST3, HABP4, RUNDC3A, C7orf57, ADAMDEC1, EBP, SNTG2, HSD17B10, ZNF652, NRP1, NR1I3, PDP2, PRXL2C,
KCNJ16, TBC1D16, MIA3, SMIM10L1, SULF2, CCDC157, FITM1, GRSF1, NDUFB10, TOM1L2, TM7SF2, AKAP1, TMEM220, IRF6, FBXO3, APOE, ADCY6, DACT2, ELL3, PINK1, CHIC1, C12orf57, FLVCR2, INSIG1, GLS2,
PPARA, HOMER2, PAPSS2, RGN, CCL24, TNFRSF19, NTRK2, ABCA2, REPS2, EHD3, TMEM267, HDAC11, BACH2, ECH1, RMND5A, PGAP1, CNMD, ACSF2, OCIAD2, ABCB6, CFAP20, NXT2, ATG9A, BAG4, ACAT1,
ABCB10, HECTD3, KIAA0319, TDO2, SDHB, SDHA, LACTB, ELOVL5, STMP1, MTOR, MROH2A, AXIN2, ATP6V0D2, SUCLA2, SFXN5, ACACA, FCGRT, NUDT7, PIH1D1, ACP6, PEX39, SUGCT, ARVCF, AAMDC, ENPP3,
HES6, SQOR, NFIB, HYAL1, RPL3, CYP2F1, CYP39A1, NDUFV1, TMEM131L, DHTKD1, PYURF, PPM1B, NADSYN1, CPPED1, APOA2, ZNF385B, OLFM3, TCP11L2, NTN3, PPP1R3B, THRB, AGXT2, SEC14L2, PARP16, FIGN,
VPS13C, LPIN1, POLG2, GGACT, ENPEP, ABCB11, DDRGK1, GPT, BCHE, SLC17A4, OAT, NARF, ETNK2, MAP2K6, ACKR4, ECHS1, NDUFS1, ABHD15, IL6R, GTF2I, EMC9, KLC4, TTC39C, ASIC5, DENND5B,
XYLB, MGST1, C1orf210, C1RL, MPP4, PNKD, NDUFA6, NAPRT, C5, ADK, BMF, MPZL2, FOXN3, TRIM24, TEK, KLF1, PROX1, LACTB2, PRKD3, BDH2, SVIP, FBXO21, OR52H1, C2CD2, PRODH2,
CYC1, ALDH9A1, MN1, SIAE, HPD, PLPP3, CYP19A1, RASSF3, APOC3, WDTC1, BHMT, MIMS1, LMBRD2, MAOB, TRMT9B, SLC10A5, MREG, MTFP1, CYB5R3, SNRPA, STARD5, GGT6, MGMT, NOTUM, HSD17B4,
KIFC2, PDPR, GABARAPL1, PTGR3, ACADS, NR1D1, FECH, STAB2, NOX4, CYP4V2, CERS2, GLE1, ATP11C, PPP1R9A, MAN1A1, JMJD8, BRI3BP, AKR1D1, GPX6, FMO1, PPP2R5A, ANKH, MME, VWCE, HOGA1,
KANK2, PARK7, SMAD9, PRDX4, ULK2, MIGA2, TXNRD2, C4orf33, STARD4, ABTB1, MBLAC2, GRTP1, DSG2, SFT2D2, ASGR2, GNE, ZNF707, ACAD8, LIMS2, ALDH6A1, SLC25A44, PEBP1, RILP, CDX4, MOSPD3,
OAF, ACACB, HSD11B1, LIN7A, NPR2, ZNF395, CISD3, STBD1, ARHGEF19, IZUMO4, SCRN2, NDUFB5, STARD10, UROD, DLAT, HGFAC, VMAC, FTCD, DDT, APOB, CCDC107, ACSS2, SEC24A, ECHDC1, IRS1,
RNF152, PRSS53, KANK1, CA3, REPIN1, GRAMD2B, MIPEP, ANKRD33B, DERL2, TTR, ACOT12, G6PC1, SLC67A1, C1orf115, ARHGAP29, ETHE1, DGAT2, PDE4C, NDUFV3, APOC1, NNT, RBPMS2, F10, ZNF524, COLEC10,
KLF15, FPGS, PNPLA3, DPYD, FAABTP, UROC1, PANK1, PHYH, ACY3, SLC29A1, MGLL, RIDA, VKORC1, GASK1A, ALDOC, RNF5, LHPP, UBE2H, DARS2, TMBIM6, LIFR, SLC46A1, FDPS, ERG28, TOB1,
ECI1, L3HYPDH, ST6GALNAC6, STAT5B, COX4I1, AFMID, SLC6A13, BCAR3, RNF103, AMDHD1, RPS16, A1BG, ABHD3, NIT2, SLC35D2, ANKS4B, DNMBP, DGLUCY, FAM13A, ISOC2, EPHX2, KIF1B, ATP5PO, SNAP47, PSEN2,
TOMM40L, SNCA, GC, CLCN2, ACY1, ADH1C, SCNN1A, SAP18, ALDH2, AK3, HNF1A, ACSL3, LIPC, OIT3, AADAC, MAVS, IYD, IMMP2L, CROT, AGO1, SLC39A8, CYP8B1, NDST1, DCT, ACAA2,
TMPRSS6, TPCN1, ATP5F1D, SHF, WWP1, TLCD4, LRP3, GNPNAT1, CMBL, HPN, ETFB, F7, HCN4, IFT46, TTC38, CDH13, ETFRF1, IDH3B, ACBD5, EIF4B, B4GALNT3, GRB7, SLC23A2, NMRK1, CBX7,
IL1RAP, BCL7A, EPHA1, DDC, TMEM25, DYRK1B, ALDH7A1, C2orf42, PCP4L1, SH3D19, OXLD1, ADTRP, ULK1, MTSS1, APOC4, LRIT2, NADK2, ATAT1, FAM47E, CHCHD2, NEB, MACROD1, LGR5, GREM2, MPV17L,
SLC22A23, PDZK1IP1, ABCG8, TCF24, SORD, CLEC4F, DSC2, AKR1E2, AMT, NDFIP1, ZBTB48, ADI1, ABHD18, OPA1, GCH1, SUCNR1, LCLAT1, FAT4, RWDD2A, GPX5, ABHD14B, SDR42E1, PDE6C, KYAT3, KCNK5,
HOOK1, HIBCH, SLC25A23, PCMTD1, FCMR, PAH, LRP4, PTS, NR1H4, TRMT2B, HSD3B7, SGPP2, CHRNA4, RORC, FZD8, AACS, MPC1, PEX6, DEPTOR, MAP3K21, TDP2, CCL27, DCTPP1, GPR12, HSD17B2,
CYP2E1, GCK, THOC5, PPDPF, RNF125, ADRA1D, F13B, C8G, ASB13, KLF12, TARS3, TLE2, IDH2, HCFC1R1, GGCX, ITIH1, ARHGEF37, TENM3, PROB1, SLC25A21, XPOT, SLC25A42, GCSH, CCDC85C, ETNPPL,
CANT1, GCKR, RASSF7, CABCOCO1, DDI2, SLC37A4, PIGR, FASN, MAST3, MSRB1, DPP4, PTMS, OLFML1, URAD, BBOX1, DNTT, SEC31B, FKBP4, ENHO, FADS1, CYP2R1, TTC36, RFX4, FGFRL1, P2RY4,
RALGPS2, CES3, C8orf82, PPP1R3C, ALB, PRKCZ, TGFBRAP1, GAMT, BTBD2, GCDH, STARD7, ANGPTL6, FADS2, TMIE, RNF170, AMACR, TOM1L1, SOX6, KLHL21, ESRRG, MYH7B, N4BP2L1, TNS2, PEMT, PARD3,
CDC42BPG, CDO1, RELN, HRG, FABP2, FBXO8, ABCD3, GPD1L, MAGIX, F8, CTSF, PCMTD2, C1orf50, LIPG, HIPK3, ATP5F1E, PITHD1, RABGAP1L, BMP2, MLYCD, BNIP3, CHAC2, ACSM3, SLCO2B1, PROC,
TGDS, MDH1, NDUFB6, SLC9A9, SLC5A6, TBCEL, PCCB, NSDHL, DNAJC28, IQGAP2, ASPA, NDRG2, PDZK1, HNMT, ADH4, PPA2, HAL, HADH, SARDH, KLKB1, C8B, KIAA1671, CBX2, CYP2U1, RNF13,
LDAH, SALL1, ADCK5, QPRT, SIGMAR1, EPM2A, NECAB1, COQ9, MPDZ, DCUN1D4, GOT2, OAZ1, KAT2B, CDADC1, PPARGC1B, TEF, UGP2, ACOT13, TMEM184A, PHKA2, SLC38A3, TMEM150A, NR0B2, TAPT1, SLC27A5,
MTX3, AGL, SELENOO, SIRT3, NSMF, TXN2, SLC19A2, ASS1, DDAH1, RAB43, PMVK, RMND1, SMIM13, RBP4, NAALADL2, PTCH1, SULT1A1, MCC, TSPAN12, D2HGDH, PTPN3, IMPG2, KIT, WWC1, ZKSCAN7,
NECTIN3, PTGR2, TYMP, ATL3, ZER1, HYAL4, COX6C, NFS1, CIMIP3, LDLR, SLC2A5, HPGD, COXFA4, ST3GAL3, ZKSCAN1, CREBL2, ACOX1, PXMP2, MPC2, SLC46A3, INSR, CLYBL, CUX2, ALAD, PPM1K,
AQP9, KHK, SHANK2, ZNF467, OCLN, ZBTB44, ANGPTL2, CPT1A, PFKM, SUSD4, ZFHX4, ALDH16A1, ACKR5, KDR, APOA4, CA8, TBC1D30, BCAT2, PM20D1, A1CF, APOH, SHMT1, GPRIN3, LEAP2, CYP27A1,
PSTPIP2, RDX, SLC25A16, ATP7B, PLEKHB1, HAAO, PTGDS, PRSS8, SMARCA2, APOM, DNASE2B, MARCHF6, DCAF11, LARP1B, CD300LG, NBR1
